Organism: Homo sapiens
Source: CM4AI KOLF21J CRISPRi Gene Perturbation Atlas, Harmonizome

Up-regulated genes (287):
FAM81B, BRINP3, ICAM5, ABCA6, SLC17A8, CLIP4, PAX9, GDI1, TSPAN16, MTX3, EPSTI1, NACA2, SFXN2, PRRT1B, PCDHB4, SHPK, DEK, TMEM176A, POSTN, LDHAL6A, PBX3, TIPE2, CYP26B1, RSPO4, MLLT1,
CCDC9, RPL8, H3C14, CD86, ANXA8, VSIG10L2, ARHGAP15, CRIPT, DYNLL1, ZNF267, SPEF2, TLR3, GPR37L1, RUVBL1, TBC1D28, MPP4, SLC46A3, LMX1A, GNG8, ERVV-1, CFAP45, L3MBTL2, HSPB6, SEC11C, BANF2,
MYT1L, APOF, RAD21L1, SPMAP2L, CD3E, SYCE2, MCHR1, CYBB, PPCDC, MAP6, PRAP1, OR52P1, NYX, TMEM204, TBC1D10C, COPS5, MUC20, CNTN6, SCHIP1, FAM153A, CABCOCO1, STARD13, PPARGC1A, GSTM2, CWH43,
ERG28, PRTN3, OLAH, VSTM2B, ATP5MGL, SFT2D2, ADTRP, C6orf163, ABHD14B, SERPINA11, IL17B, GOT2, SIX2, GABRA6, EXD1, RGPD6, FAM186A, HBQ1, ADAM20, PXN, GRIN3B, MYCBPAP, MIF, KCNA7, CIAO2A,
SASH3, RGS8, SPDYC, CCER2, PCDHGB2, ENTPD3, EXOC1L, ABCC12, H2BC6, TNMD, BAMBI, KEAP1, BSPRY, DUSP15, NPPC, CRIP3, ZNF718, GAST, ITGAE, LBX2, UPP1, ENOPH1, NXPE4, HLA-DOB, TMED3,
TDRD9, FAM151A, DLX5, SCGB1A1, TM4SF1, FGF21, SAMD5, MAPK8IP2, GAPDHS, SPMIP7, DST, CLPB, MEPE, IFI35, PACRGL, COL20A1, NLGN4X, CDKN2A, AXDND1, SLC22A8, COX7C, ILKAP, LEF1, NR4A3, NUTM2A,
TROAP, SMIM41, SPATS1, ATP6V0D2, IL19, RNASE1, HPRT1, ILF3, CEMP1, PDCD1, CCSER2, GET4, CXCR4, IL31RA, USP26, CMKLR1, LHX2, MEP1B, PDCD1LG2, HORMAD2, ARHGDIB, BRSK1, FGF8, WFDC10B, ANKRD49,
FPR3, BCDIN3D, RAB13, ADRA1A, MBOAT4, EBNA1BP2, UBXN10, DSPP, CXCL2, MYO15A, CALHM5, LY6K, RFC2, TMEM102, CD8B, TM4SF18, HCST, LY86, OR4D1, SLC8A3, SERPINB8, TYR, OR2F1, JMJD6, BMP5,
THEM6, STK16, CSRP2, RHOXF2, ZIC4, P2RY2, RAVER1, ERN1, MYO1A, MRPS2, HSD17B13, LCT, H2AC4, PI4KA, BAAT, CHTF8, GOLGA6L4, OPCML, ORM2, ZNF26, ADGRG7, ZNF597, CLCNKB, SLC4A2, TLR4,
TOMM5, TMCO5A, CNKSR2, PNISR, SEC13, CABP4, LYPLA2, BTNL8, KDM4D, TNFRSF1B, UBE2U, MYSM1, IRX5, THSD7A, ETV7, ZNF84, TAFA1, BSND, SLC26A4, PRRX1, FAIM2, CRIP2, MFNG, SERPINB5, JSRP1,
PCDHA3, ZNF582, NSG2, FBXO6, ADRB1, ZNF749, EMP1, LTB4R2, FRMPD1, CHP1, RRBP1, BRDT, SLC6A12, PRICKLE4, SORBS1, HOGA1, HAL, FRZB, RBM39, ARHGEF15, NWD1, MRPL4, LRRN4, PRDM7, ACVR1C,
LGALS7B, HSPA14, EIF4E1B, GPC6, SMPD3, GPR22, LRRC70, GNAO1, CIROZ, CDX1, BPI, ZNF337

Silenced gene: USHBP1
